Gene set: CRCGN009_HEPG2_24H:D02
Species: Homo sapiens
Database: Harmonizome dataset Carcinogenome Chemical Perturbation Carcinogenicity Signatures
Description: cyclohexylamine.hcl 20.1 um perturbation at 24 h in HEPG2 (Carcinogenome)
Set type: small molecule perturbation
Association: gene-small molecule perturbation associations by differential expression of gene following small molecule perturbation
Measurement: gene expression by L1000 assay

Increased expression (35):
GPER1 RPL39L NUDT9 BACE2 MOK NR1H2 ABCC5 MLLT11 MYLK RFNG MEST TENT4A LOC122526780 NSDHL MAP7 PMM2 CYCS LPAR2 ETS1 MAP3K4 SHB ZNF589 CHEK2 RRAGA TBC1D31
CCL2 IKBKE TMEM242 RRS1 GPATCH8 DIPK1A WASHC5 RAB21 CHN1 SLC27A3

Decreased expression (21):
TSPAN4, DHRS7, NT5DC2, HERPUD1, MAP4K4, TLR4, MAPK13, OXA1L, CCNB2, ATP6V1D, CCNB1, YTHDF1, HMG20B, SLC35F2, FABP5, ILK, CXCL2, TSKU, EDEM1, BIRC2, TRIM44
